# CRCGN016_MCF10A.TP53.M_24H:O09

Organism: Homo sapiens
Source: Harmonizome dataset Carcinogenome Chemical Perturbation Carcinogenicity Signatures
Set type: small molecule perturbation
Association: gene-small molecule perturbation associations by differential expression of gene following small molecule perturbation
Measurement: gene expression by L1000 assay

BRD-K61463582 10.94 um perturbation at 24 h in MCF10A.TP53.M (Carcinogenome)

Increased expression (329):
ST3GAL5, PPP1R13B, COMP, E2F2, KCTD5, COL11A1, GUCY1B1, CDC73, CADM1, TIPARP, DDX60, RSAD2, MORC3, NKX2-1, EPHX3, DGKB, XIAP, LYRM1, DNAJB14, SLC25A14, PKIA, TMEM165, DOCK3, HAUS3, IFIT3,
RYR2, BCOR, TG, NELL1, GUCY1A1, GET1, ARPP21, TMBIM4, RAB27B, HERC6, LAMTOR3, C1GALT1C1, MAP9, PARM1, UFM1, ENOPH1, REV1, GPR6, KCNAB1, GABRA4, LIFR, RNF111, TMEM106B, PLA2G7, ACP3,
INTS7, SATB1, ADGRF5, FBXO34, SGMS1, PLA2G12A, SMNDC1, ITGA8, FUBP3, LTN1, N4BP2L1, TRAPPC13, IFIT1, RALA, ZCCHC10, OBP2B, HTR2C, TCP10L, TMA16, PLPPR1, CYP39A1, HEXB, ACP5, ZNF280B, ACTL6A,
HAT1, ANAPC10, HSFX2, BET1, DUOX1, BICRAL, OAS2, PLXDC2, PDYN, CEACAM5, ZNF675, TRMT1L, DNAL4, RGS9BP, MEAF6, MX1, LIMS1, CHMP5, KLK2, SLC30A4, LRRC17, METTL4, MGAT4C, SPATA1, IGSF6,
DDX10, BRDT, EPHA4, COL10A1, ALOX15B, THNSL1, OBP2A, PDGFRL, LY6G6C, CFAP69, TAF5, MOSPD1, TSHR, IFIT2, NUP42, TXNDC15, SACM1L, PDCL3, S100A5, PLS1, STEEP1, XAF1, EYA1, CCL2, MMP1,
DRD1, RNF139, GSG1, CTSO, RNF19B, ALOX5, SEC22A, VPS54, CRYZ, HOPX, RIT2, IFIT5, AP1AR, SMC5, SP2, NDST3, EIF4E, ZNF148, LDOC1, TMEM184C, TMEM50A, UBXN8, RHOT1, COA3, DIO2,
GPALPP1, MBIP, PAK1IP1, MARK3, P2RY6, SLC25A16, PPP1R14D, ZSCAN16, HERC5, PAPOLG, IKBKE, SECISBP2, PRMT8, ENTPD5, FAM153A, CPM, KISS1, FCHO1, PLCH1, SLC35A1, NPTN, DCC, SLC34A2, TSSK2, TXNDC9,
PACC1, TIPRL, HNRNPCL1, CDKL3, ZMYM1, RFPL2, SLC38A6, MEOX1, STAT4, JAM3, ZNF75D, ZNF257, WWC3, SFTPB, FLCN, DDX4, PTGDR, ITGAV, VSTM4, LSM5, ARL15, MNAT1, ZNF514, CDKN2AIP, IFI6,
COQ7, KCNA3, KAT2B, CNKSR2, RNF13, SEMG2, ACSL6, NDN, PDE1A, PTPRD, NECAB2, GRM2, RNF5, WNT3, TOX3, PRR14L, AP3M2, ELOVL6, MYO3A, ODAD2, IL3, SLC52A1, FBXO3, ANXA7, TMEM254,
UPP1, UBE2D1, ZNF613, TAF5L, PJA1, PDZRN4, MAD2L1, HOXB8, MARCHF1, TUT7, PLSCR2, TULP2, ANKRD7, SYNGR4, DCAF4, BTC, OLAH, PPA2, ZNF623, TDRD12, AIRIM, NACA2, CPLANE1, CEACAM6, ZNF506,
H2BC14, NID2, PDE10A, CXXC4, C2CD2, APIP, SYN3, MROH7, PCDH11X, SFRP4, OAS1, NEDD4, KANSL1L, DCSTAMP, PITPNM3, DEGS1, TBC1D15, GPR21, YPEL1, SLCO3A1, AKT3, LIN7B, OMD, CAMTA1, OPN1SW,
CRB1, CDH8, RIN2, CHIT1, DRC11, ZNF85, KCNJ4, IFI44, TBL1Y, H2AP, SYNE1, SMPDL3B, PAQR3, NME5, IMPG1, PRKCI, IL4, USP27X, ZFPM2, TAS2R4, ANO3, ENPP4, RCVRN, MAG, GLOD4,
GJA5, TEX13A, STEAP4, HSD17B6, GSAP, CDH11, PCSK2, UNC50, ZCCHC2, MAT2B, IFI44L, PHOSPHO2-KLHL23, LSM6, RNF170, BMP2K, ENC1, NUDT11, PAGE4, RAPGEF2, RAP2C, JCHAIN, PENK, OR2J3, NUP58, PDLIM3,
TRAPPC11, SPATA31A3, CHN1, PIK3C2B

Decreased expression (179):
OXA1L, ETFB, ARFIP2, AKT1, KIF14, LDHD, DDIT4, TUBA4A, SLC7A5, KRT14, HSPB1, GNAI2, TKT, MT2A, ITGAE, PAFAH1B3, PLOD3, NFKBIA, FABP5, PLK1, TUFM, ILK, MVP, GFUS, PSMD2,
MGAT4B, DERA, HGS, ECH1, PITPNM1, TFDP1, DDB2, SMARCD2, TWF2, UQCRC1, ERCC2, UBE3C, GYS1, PFN1, GPS1, NPLOC4, SUPT6H, CNN2, C1QBP, NAP1L4, HSPD1, ANXA2, AXIN1, UNC119, TRPC4AP,
MRPS16, DHX38, KIF2C, TP53, NHERF1, LOC112694756, MICALL1, POLD4, MRPL12, ETHE1, TNIP1, HSD17B10, PUF60, PSMD9, SPAG7, TRIP6, MAPK3, NT5DC2, DUS1L, IFRD2, WASF2, CABIN1, PPM1G, FPGS, PLCB3,
ARL6IP4, ELAVL1, INTS3, DYNC1H1, MARK4, LASP1, EPHB4, PPP2R1A, SEC61A1, POLR2I, EEIG1, HACD3, BAX, PHB2, SDHB, STUB1, EIF4H, TMEM115, TMEM214, DHX30, MAPKAPK2, SLC25A10, CDK6, NT5C, TRIM28,
EPS8L2, MT1X, BID, CDCA4, SCAP, ERO1A, SIGIRR, SORBS3, CDC20, ARMC6, ADGRE5, RIC8A, ZYX, RUVBL2, MTA1, PTOV1, ARF5, PIEZO1, FLOT2, COX5A, COX4I1, AAAS, CDK2AP2, ZDHHC24, NDUFV1,
MPST, DNAJB2, CARM1, BAG1, ATP13A2, CTSZ, CSK, MRPL23, FDXR, SLC17A9, CARMIL1, PLIN3, STXBP2, CLUH, TPGS1, EXOSC4, POLR2J3, AATF, FOXM1, ANKFY1, DPP3, P4HB, CLIP2, GRWD1, RAB17,
ABCF3, CDCA3, AEN, MALT1, C1RL, B4GALT2, ESRRA, GATD3, SLC25A1, RAC2, EEF2, IMPDH1, POLR2L, MAP2K2, MYBL2, TGFBR2, PEBP1, CWC25, ASAP1, PGAM4, ERP29, EIF4G1, ATP5F1B, QARS1, GOLGA3,
LTBR, RALGDS, ACTN1, CEBPA
